Gene set: LJP005 HS578T 24H-PD-184352-10
Species: Homo sapiens
Database: Enrichr library LINCS L1000 Chem Pert
Set type: genes differentially expressed after treatment with a drug or compound
Resource: https://clue.io/

Up-regulated or higher (88):
ACTG2 ADA ADH1B AKAP13 ARL6IP5 ARMCX3 ATF3 ATP1B1 ATP9A BAG2 BEX3 BST2 CAP1 CCDC85B CD36 CD47 CD58 CEACAM5 CNN1 COL14A1 CPT1A CRYAB CSRP1 CX3CL1 CXCL2
CYFIP2 CYP1B1 DDR1 DUSP22 EDNRB FABP4 FBLN1 GBP1 GREM1 GSN GSTM3 H2AC6 H2BC12 HMOX1 HSPG2 ID2 IFI44L IGHM IGKC IL32 ISG15 ITGAV JCHAIN KRT20 LAMB2
LCN2 LMOD1 MATN2 MCAM MFGE8 NUPR1 OLFML2A PDCD4 PDIA5 PEX11A PIK3R1 PIR PKIG PLS1 POGLUT2 PTN RAB4A RAB9A RBPMS RCN1 REEP1 RGS1 S100A10 SELENOP SGCE
SLC25A4 SLC26A3 SQLE ST6GALNAC2 STAP2 STK26 STOM SULT1A1 TAC1 TBX2 TPD52L1 TSC22D3 TTC39A

Down-regulated or lower (104):
ALOX5AP BEX1 BNIP3 BRCA1 CACNA1A CCN2 CCND1 CCND2 CCNF CDC25A CDC6 CDC7 CDCA4 CDK1 CDK14 CENPU CHGB CKS1B COQ8A CYP26B1 DHFR DKK1 DNAJC9 DNMBP DTL
DUSP6 E2F2 ELK3 ENC1 EREG ETV1 EZH2 EZR F3 FANCG FCGR1BP FEN1 FGFR3 FOSL1 FOXM1 GINS1 GMNN H4C3 HELLS HJURP HMGA1 HMGA2 HSPA8 IGF2BP3 IGFBP7
IL1RN JUN KIF18B KNTC1 LIG1 MAP7 MCM10 MCM2 MCM3 MCM4 MCM5 MCM6 MCM7 MELK MSH2 MYBL1 NCAPD2 NCAPG2 NEMP1 NET1 NRG1 NT5E PCLAF PCNA PCSK1
PEG3 PHLDA1 PLAU PNP POLE2 RAD51AP1 RFC5 RNASEH2A RRM1 RRM2 SERPINE1 SERPINE2 SLC16A3 SNAP25 SPRY2 ST3GAL5 STC1 STMN1 STX1A SUV39H1 TACSTD2 TIMELESS TLR4 TRIP13 TYMS
UAP1 UBE2C USP1 ZWINT
